Gene set: mebhydrolin
Species: Homo sapiens
Database: Harmonizome dataset LINCS L1000 CMAP Chemical Perturbation Consensus Signatures
Set type: small molecule perturbation
Association: gene-small molecule associations by differential expression of gene following small molecule perturbation
Measurement: gene expression by L1000 assay

Increased expression (4):
- GLI2 (GLI family zinc finger 2)
- NFKBIB (NFKB inhibitor beta)
- SLA (Src like adaptor)
- TOMM34 (translocase of outer mitochondrial membrane 34)

Decreased expression (4):
KLHDC2 ZMYM2 TNFRSF21 CPS1
